Gene set: CPD002 MCF7 6H-digitoxigenin-10.0
Species: Homo sapiens
Database: Enrichr library LINCS L1000 Chem Pert
Set type: genes differentially expressed after treatment with a drug or compound
Resource: https://clue.io/

Up-regulated or higher (42):
CDKN1B, GFAP, PTBP2, COX7C, NTRK2, BDH2, GEMIN4, ANKRD26, XK, BCL10, KRAS, DKFZP434A062, H4C3, CASKIN2, TM4SF1, GLS, CACNA1I, TLE1, RBM34, CLTC, GABBR2, CCR1, BECN1, AMDHD2, CARMIL1,
NPR2, PPIA, NPHS1, PROM1, ARHGAP19, ATP2B1, CEP72, DNAI2, PVR, NPRL3, IAPP, TAOK2, ACSF2, PPP2R5D, SUB1, PPFIBP2, HNRNPA3

Down-regulated or lower (59):
MICALL1, ICAM3, ADAMTS9, MSX1, CASP10, DTNB, COASY, POP4, ZNF586, CEP135, NET1, ATXN7L1, HSPH1, AFM, TEDC2, ELAVL1, ANAPC5, FKBP4, DCAF6, APOBR, IGHM, EID1, EPHB2, CRYGC, CCKBR,
KHDRBS3, PAK4, CD3E, ENPP1, TJP1, AOAH, ARL3, MPC2, LYRM1, NT5DC2, CDK1, FBXL6, EPHB1, DUSP7, HAT1, KAT7, INPP1, CBLL1, GATA3, TCERG1, BNIP3, CRYGB, IPO13, PHKG2, CASP7,
ARHGAP11A, MELK, C6orf62, CD164, CALM1, C2, CDC14B, HNRNPH2, FERMT2
